SA-103123
Homo sapiens, Harmonizome dataset LINCS L1000 CMAP Chemical Perturbation Consensus Signatures

Set type: small molecule perturbation
Association: gene-small molecule associations by differential expression of gene following small molecule perturbation
Measurement: gene expression by L1000 assay

Decreased expression (1):
- RPS4Y1 (ribosomal protein S4 Y-linked 1)
